# Common Inflammatory Nec Crohn GSE64801 1

Organism: Homo sapiens
Source: Enrichr library RNAseq Automatic GEO Signatures Human
Set type: genes differentially expressed between conditions of a GEO RNA-seq study

Up-regulated or higher (250):
CTAGE4, CTD-3074O7.11, DNM3, PYCARD, ANKRD20A1, RP11-611O2.3, G3BP1, CTD-2116N17.1, DHX40, CTAGE6, PTMAP5, RPS6KA3, PM20D2, IFI16, STK24P1, SIN3A, GSS, TMPO, MBD2, EIF3A, DUOX2, GTF2IRD2P1, ACP3, RP11-849F2.7, NCOA7,
RP11-603J24.9, DTD1, USP7, MRPS27, MSH2, EFNB2, HMGB2, NUP50, EEIG2, SRSF9, EPB41L2, CLDN12, AC009022.1, H2BC27P, BST2, SLFN5, RP11-514P8.6, RP11-313P13.4, HTATSF1, AC243587.1, DNASE2, OR2I1, SUPT16H, SPTLC2, TFRC,
GMPS, PLAAT3, DKC1, DUS2, PARM1, PARP1, GOLGA6L10, B3GNT2, TTC27, SRP9P1, IK, LMO4, HNRNPA1, ANKRD28, SMARCA2, MARCKSL1, ZFAND5, PTGES3P1, SAFB, NCAPH, RUMY2, TCIM, TUBBP5, AC068533.7, RP11-432N13.2,
EDEM3, LMNB1, GTF2A1, EIF2S2P4, HNRNPU, HMGN2P5, NFXL1, TDRKH, GPR85, TAF4B, CCDC47, ISY1-RAB43, TDP1, DEK, XRN2, KIF11, YWHAZ, EPRS1, LGALS9, FIG4, NQO1, GNL3, NPM1, RP11-468E2.1, CDC7,
APOBEC3B, STAT1, RCC1, ANP32A, RAB6D, ADAM10, BRCA2, PAPSS2, STK26, DCPS, IGF2BP3, PLEKHB1, THOC3, NUCLEOLIN, MAGEF1, CLCN4, CTCF, EEF1A1P5, DARS1, DEF6, CDC6, YY1, C8orf44-SGK3, CFAP298, NOP58,
CTSZ, CTTNBP2NL, FAR2, CD24, GOLM2, ACSM3, APAF1, SMC1A, MAP2K6, TMEM123, EDEM1, TPR, SET, ZHX2, ROBO1, PLOD2, AGPAT5, UBR5, GTF2E1, SYK, TSN, GOLM1, MTDH, RP11-452D12.1, RP5-1009N12.1,
PLBD1, ATAD2, ST8SIA4, LSM12P1, BLOC1S5-TXNDC5, DDX42, HDAC1, DIAPH2, BAZ1B, NBPF10, RFX5, CLINT1, ANP32E, SH3KBP1, MAPRE2, UNG, MTMR1, TP53, EIF4BP7, ITGA2, MYCBP2, APOBEC3C, PRPS2, DUT, SNW1,
PPP3CA, SINHCAF, LSM14A, ZNF652, HPF1, PBRM1, MSH6, EIF3H, NCEH1, TOP1MT, PTMA, NBPF14, ZNF804A, MYBL2, OSBPL8, HNRNPM, GBP2, LYPD8, NSF, L3MBTL3, RNF20, KCTD14, LBR, LYAR, TPM3,
PCSK9, GOLGA2P10, EIF4B, PMAIP1, RALBP1, H1-4, CIP2A, TCF4, ARID5B, MAP10, LAP3, MYO1B, NEFH, BOD1L1, TOP2B, AC083899.3, ADA2, H1-2, VCAM1, CMKLR1, STMN1, RWDD2B, BTBD8, IQGAP1, AL592183.1,
NAP1L1, RAD21, FZD3, DTNB, ZNF217, IMPACT, ALYREF, RNF214, KBTBD11-OT1, RTF1, ENO1P4, SSB, FRG1BP, ANP32B, PSMB8, POM121L9P, HMMR, EIF2S3, SMARCC1, RP11-134F2.8, GJB2, SNRPFP1, VOPP1, FANCI, REG1A

Down-regulated or lower (250):
ABCA4, ABHD5, ABTB2, AC007279.2, AC009336.19, AC074141.1, ACADL, ACOT4, ACSF2, ACTG1P14, ACTN2, ADGRD1, ADRB1, AFM, AKR1B10P2, AL356289.1, AL365181.1, ALAS2, ALPI, ALPP, ALS2CL, AMBP, AP000347.2, AP000662.9, APOA1,
AQP10, AQP8, ARHGAP17, ASLP1, ATG4B, ATP13A4, B3GNT4, BMP8A, BMP8B, BPGM, C11orf42, C1QTNF12, C8G, CAMKV, CAPN3, CATSPERH, CDK15, CEL, CERS2, CFL1P5, CGREF1, CH507-9B2.4, CHAD, CHKA, CIDEB,
CIDECP1, CLCN6, CLEC4G, CLTB, CNPY1, COL20A1, CTD-2583A14.9, CTD-2651B20.4, CTPS1, CTRL, CYB5R2, CYP2B7P, CYP2D6, CYP2D8P, CYP3A4, CYSRT1, DENND1A, DGAT2, DGCR6, DNAH12, DNMT3L, DNPEP, EEF1GP1, EEPD1, EFNA1,
EGF, EIF4HP2, EIF5A2, EPB42, ESPNP, ETNK2, EXTL1, F10, F13B, F7, FAHD2A, FBF1, FBXO44, FLCN, FN3K, FTCD, GALNT16, GAPDHP39, GET4, GFRAL, GGN, GGT3P, GOSR2, GTF2IRD1, GUSBP4,
GYPA, HAPLN4, HEMGN, HHLA1, HIF3A, HLA-W, HPGDS, HPN, HSD17B14, IFIT1B, IGSF9, IL17D, IL18BP, INPP5J, INSYN2A, KCTD6, KDM8, KNG1, KRT8P44, L3HYPDH, LCN12, LMBR1L, LPA, LPIN2, MAGOH2P,
MAMDC4, MAPKBP1, MAST3, MEIOB, MFAP5, MNMIP1, MPP1, MPST, MRI1, MROH7, MT1E, MT1F, MT1G, MT1H, MYH3, MYO7A, MYOZ2, NDST4, NECAB3, NEU3, NKX1-2, NPAS2, NR2E3, NT5DC4, NTRK1,
OGG1, OR10AD1, OR2A4, OSBP2, OTOP3, OXCT2, P4HA2, PAK5, PAOX, PCSK1N, PCSK5, PDGFA, PDLIM2, PDXP, PHKA1P1, PHYHIP, PI16, PIPOX, PIWIL3, PKLR, PLCH2, POLR2H, PPP1R3C, PRDM16, PRKAG2,
PRKCE, PRODH, PVR, PXDC1, RASL10A, REC114, REEP1, RENBP, RGN, RMDN3, RNF121, RNF224, RP1-21O18.3, RP1-224A6.8, RP1-315G1.1, RP11-124L9.6, RP11-235E17.2, RP11-452D2.2, RP11-49K24.6, RP11-527L4.9, RP11-723O4.6, RP5-1065J22.4, SACK1G, SARM1, SAT2,
SCMH1, SCNN1D, SCRG1, SEC14L2, SEC22C, SELENOW, SF3A3P1, SIDT2, SLC12A7, SLC20A2, SLC22A4, SLC26A11, SLC30A2, SLC34A3, SLC35B1, SLC46A1, SLC4A1, SLFNL1, SLX1B, SNCA, SPATA31E1, SPTB, SULT1C5P, SYT7, TACR3,
TECTA, TERT, THSD4, THTPA, TIGD3, TMEM120B, TMEM52B, TNNT3, TP53I13, TREH, TRIM3, TRIM58, TRPM1, TRPV1, TUBBP10, TYW1B, UMODL1, UNC93A, WIF1, WWC1, XRRA1, ZFYVE26, ZMYND10, ZNF16, ZNF727

Study: GSE64801
